# CPD002 MCF7 24H-bisacodyl-10.0

Organism: Homo sapiens
Source: Enrichr library LINCS L1000 Chem Pert
Set type: genes differentially expressed after treatment with a drug or compound
Resource: https://clue.io/

Up-regulated or higher (142):
AASS ACSBG1 ADAMTS7 ADCY9 ADCYAP1 AKR1C3 AKT1 ALDH3A1 ALOX5AP ANXA2P1 ANXA2P2 APBA1 APOO AQP1 ARHGAP19 ARHGAP28 ARHGEF3 ARID3B ARIH1 ASMTL ATP2B1 AVEN B9D2 BAG4 BDH2
BHLHE40 BICD2 BMP10 BTF3P11 C1orf35 CACNA1G CAP1 CCDC6 CCL17 CD163 CDC14A CDKN2D CEP68 CEP85 CFH CLU COX16 CREB3L1 CSF2RA CSNK2A1 CTDP1 CUL4B CX3CR1 CXCL6 CYP51A1
DDX28 DDX31 DLEC1 DNAI2 DPM2 EDEM3 ENSA EPS8L1 FBXL12 FGF6 FLJ42627 FOXM1 GDF10 GFAP GTSE1 HBS1L HERC4 HK1 HNF4G HSPA13 IDH2 IFT74 IKBKB IQGAP1 ITGB5
JPT2 KANSL2 KAT7 KCNK1 KCNK5 KCNK7 KHDRBS3 KLHL21 L1CAM LAMB4 LAMP2 LAX1 LGI1 LHX2 LIMCH1 MIA2 MOCS2 MPIG6B NPAS1 NPTN NQO2 NRG1 NRXN2 NTRK2 OR2W1
PIGF PKLR PLEKHH3 PLPBP PLSCR2 PLXDC1 PLXNA1 PNMA2 PNP POU5F1P4 PPIL2 PPP1CA PRR14 PRY PTGES PTK2B RAD50 REG1CP RIMS2 SERPINA6 SH3BP5 SHTN1 SLC29A1 SOX11 SPDL1
STUM SYNGR3 SYNRG TBC1D1 TBX10 TCF12 TCFL5 TFPI TGFBR2 TLCD3A TM4SF1 TSKU UCP3 URI1 VWA7 XIST XK

Down-regulated or lower (108):
OXCT1, HDAC2, DLK2, HS2ST1, CAPN9, FGF2, CPA4, CYP1A1, IGFBP3, PYGL, AGFG2, ICAM3, TOR1A, CLNS1A, AMH, FOXG1, DAXX, HLA-DPA1, PIN1, CALM3, FN1, HSPA1A, FOXK2, H2AC15, CCT5,
ASAH1, ARHGAP35, AKR1C1, NT5DC2, ATXN7L1, GGA2, HBQ1, CLDN18, EPHB2, GPR161, FZD4, ACTG1, DOCK6, DOCK9, AGGF1, EFCAB14, HDGFL3, ANKRD2, GALR3, CARD10, ASMT, KDSR, TBC1D31, NRIP1, ITGA10,
ALDH3B1, MAP4K4, DDR1, GUCY1A2, RPS6KA1, ABHD6, CASQ2, ATP6V1D, WIPF2, BCAR3, DTX3, FGFR1, APP, TGFBR2, GYPB, ABHD2, ILRUN, FEN1, FOXJ1, B4GALT7, DHRS7B, NHLRC2, CHAD, COPB2, FZD7,
TAC1, WIPI1, LHX1, ANXA2P3, PAICS, PHAF1, AP3S2, ELAVL1, AGER, CALD1, AFM, RPP38, CD164, IFNA2, TBC1D30, RPS6, SYNE2, ARNT2, FAM135A, ST3GAL5, EIF4EBP1, CETN3, GRIN1, DUSP7, STAT5B,
FAM120A, ARL1, CD24, GABPB1-IT1, ARPP19, CALM1, MNAT1, FBXW4P1
